CRCGN013_HEPG2_24H:B22
Homo sapiens, Harmonizome dataset Carcinogenome Chemical Perturbation Carcinogenicity Signatures

caffeine 5.05 um perturbation at 24 h in HEPG2 (Carcinogenome)

Set type: small molecule perturbation
Association: gene-small molecule perturbation associations by differential expression of gene following small molecule perturbation
Measurement: gene expression by L1000 assay

Increased expression (24):
- LCN2 (lipocalin 2)
- MOK (MOK protein kinase)
- AMDHD2 (amidohydrolase domain containing 2)
- GPATCH8 (G-patch domain containing 8)
- SNAP25 (synaptosome associated protein 25)
- MLLT11 (MLLT11 transcription factor 7 cofactor)
- CIAO3 (cytosolic iron-sulfur assembly component 3)
- GARRE1 (granule associated Rac and RHOG effector 1)
- TBP (TATA-box binding protein)
- HLA-DMA (major histocompatibility complex, class II, DM alpha)
- KIF5C (kinesin family member 5C)
- VGLL4 (vestigial like family member 4)
- RRS1 (regulator of ribosome synthesis 1)
- LOC122526780 (uncharacterized LOC122526780)
- PAF1 (PAF1 component of Paf1/RNA polymerase II complex)
- EZH2 (enhancer of zeste 2 polycomb repressive complex 2 subunit)
- LPAR2 (lysophosphatidic acid receptor 2)
- SEC13 (SEC13 homolog, nuclear pore and COPII component)
- PMM2 (phosphomannomutase 2)
- SMARCD2 (SWI/SNF related BAF chromatin remodeling complex subunit D2)
- EGF (epidermal growth factor)
- TMEM147 (transmembrane protein 147)
- COL11A1 (collagen type XI alpha 1 chain)
- TSPYL4 (TSPY like 4)

Decreased expression (18):
- MAPK13 (mitogen-activated protein kinase 13)
- LDHD (lactate dehydrogenase D)
- CASP7 (caspase 7)
- DHRS7 (dehydrogenase/reductase 7)
- CCNB1 (cyclin B1)
- HERPUD1 (homocysteine inducible ER protein with ubiquitin like domain 1)
- STAT1 (signal transducer and activator of transcription 1)
- COG4 (component of oligomeric golgi complex 4)
- LSM5 (LSM5 homolog, U6 small nuclear RNA and mRNA degradation associated)
- SLC7A5 (solute carrier family 7 member 5)
- RAI14 (retinoic acid induced 14)
- ST6GALNAC2 (ST6 N-acetylgalactosaminide alpha-2,6-sialyltransferase 2)
- TCFL5 (transcription factor like 5)
- MAOA (monoamine oxidase A)
- DRAP1 (DR1 associated protein 1)
- CRK (CRK proto-oncogene, adaptor protein)
- TYROBP (transmembrane immune signaling adaptor TYROBP)
- RRAS2 (RAS related 2)
